Down-regulated Proteins In The Cortex Of R6/2 Vs WT PXD008099
Homo sapiens, Enrichr library HDSigDB Human 2021

Set type: gene signatures collected for Huntington's disease research
Resource: https://www.hdinhd.org/

Genes (132):
KCNJ10, HSPA1B, OLFM1, GPT, MLF2, CRIP2, RGS14, GRM4, LGI2, RGS20, HAPLN4, LPCAT4, GSG1L, DNAJB1, NPTXR, NECAB2, STOML2, RTN4RL2, DDC, ITPKA, PPP1R1A, PLPP3, AK5, ARHGEF2, PPP1R1B,
CAB39L, RASGRP2, KCNC3, ABLIM2, TTYH3, SEMA4A, ACOT11, ASTN2, AIFM3, CCDC136, DLGAP1, TMEM38A, HMGCS1, NWD2, CLINT1, SGTB, KALRN, SPATA2L, BRINP2, RPH3A, ACSL6, TMOD1, MFGE8, SERPINI1, SLC4A10,
SYNPO, ARPP19, CLU, CPLX2, MAP6D1, MTPN, CDK5R2, HPCAL4, PZP, FBXL16, THEM6, APRT, NPY, PDE2A, NT5DC3, TTL, PRRT3, RRAS, CNKSR2, LINGO1, PDE10A, GRM2, DLGAP3, GPR37L1, CAMK2A,
SERPINA3, DLGAP2, NGEF, KIAA1549L, BAIAP2, WFS1, SCN4B, CPLX3, PVALB, PRKCB, DGKZ, PDE1A, CACNA2D3, PRODH, GRIA3, NRN1, GRIN2A, MAST3, SYT12, KCNA1, PITPNM2, SERPINA1, SV2C, ACTN1, CBLN1,
PPP3CA, ACAP2, RIN1, PTPN5, VSNL1, LAMP5, TFRC, RASGRF2, OGA, SYT2, HSPA1A, PPP1R3G, CAMKK1, PPP3R1, SORBS2, GPD1, EFHD2, TTPAL, CAMKK2, RILPL1, PDE1B, LMO7, PREX1, FDPS, CACNG3,
ANKRD13D, PRKCD, LDHD, INF2, TMEM132B, ITPR1, LZTS3
